Organism: Homo sapiens
Source: Enrichr library LINCS L1000 Chem Pert Consensus Sigs
Set type: genes differentially expressed after treatment with a drug or compound
Resource: https://maayanlab.cloud/sigcom-lincs/#/Download

Up-regulated or higher (241):
CXCL14, CYTL1, BHLHE41, CHCHD3, PAK1, CXCL3, CXADR, RCAN2, CCNL2, NDUFAF4, QDPR, ESR1, SCRIB, ELOA, CHRNA3, RSL1D1, GASK1B, CXCL11, C1QBP, MAB21L2, STAP2, TFPI2, ROBO1, NME1, NPIPB3,
POLE3, CDKN1A, CFB, MXRA5, SFRP4, ITGAE, PABPC4, SPON1, AIFM1, PER3, DHDDS, CHD7, CCL2, NRIP1, HSD17B10, SAMSN1, CHERP, SELENBP1, IFRD2, UTP14A, NOP2, RNF43, DPM3, LRPAP1, CA12,
P2RX5, FJX1, CCDC86, SCGB2A1, NAT10, GOLGA8H, UBR5, NDUFA10, NFKBIA, FAS, CXCL8, PRR7, CDCP1, SLC7A6, EREG, CTSK, GNAI1, PLXDC1, SRP72, OSBPL10, HSPA4L, E2F5, ENOPH1, DLAT, EMX2,
SLCO1B3, FBXW7, ELOC, PSTPIP2, CYC1, NISCH, IPO5, SPON2, PRAME, COX5A, PRDX2, MDM2, TIMM17A, KLK7, THAP12, PUM3, SERPINA5, ZC3H15, ITGA4, SCD5, MLEC, PUF60, CA2, FAM162A, GGCT,
DLD, STMN2, CCND1, WT1, ZDHHC11, TIGAR, CD320, PCDH9, TMEM147, NUDT15, SLC39A6, HSPA9, RRS1, MSX1, WDR12, SRM, IGF1, CLNS1A, NXN, TENM4, MFAP5, ALG8, PEBP1, CXCL2, VLDLR,
NIP7, PIH1D1, TRIAP1, LYPLA1, NFATC4, TMX2, WDR3, COL18A1, WWC1, KAZN, CPB1, LAPTM4B, SDF4, GPR183, ANGPTL2, DCLK1, MEST, NOLC1, DNAJC10, ADGRA3, SDC2, FAM110B, SLC19A2, TNFAIP3, SNRPA1,
PPIC, MRPL15, LGALS3BP, FRZB, NRCAM, DKC1, MTDH, CCL20, SLC39A8, CFLAR, CUTA, GPM6B, LAMA5, PROSER1, ARL4C, TIMCC, ATP5F1D, TMEM158, DDX39A, TPD52L1, NOP16, DACH1, SERPINF1, TWIST1, CXCL9,
FABP5, RNH1, LAMB1, SLC35F2, PAK1IP1, ZBED2, ADGRL2, MCTP1, C3, TRMT1, PTDSS1, MAN1A1, PBX3, NPM3, SLC25A32, SCG2, CERS6, RCHY1, ZMAT3, CRABP1, LPAR6, ESRP1, SOX17, TUFM, CRABP2,
DDX21, NARS2, GRB14, CTSZ, ZFHX4, PPA1, FASTKD1, RELB, PHKA1, RBM28, MMP7, TNFRSF10B, PNMA8A, OLFML2A, TGFBR2, BOP1, ATP6V0E2, CCL8, UBE2G2, PRKDC, OXA1L, RET, LRPPRC, ZNF512B, SESN1,
TIMM13, RPIA, PPIF, POLR1C, CXCL10, YAP1, PNO1, SATB2, IRAK1, LAMP5, NLGN4X, SUGCT, QTRT1, STOML2, GTPBP4, FDXR

Down-regulated or lower (248):
DEPP1, SFTPC, TPM1, FOXD1, SERPINB9, TMEM50A, EIF3L, TCEAL9, MT1H, MARF1, IFI16, PSCA, FZD2, FCN3, SPARC, MYLK, SPP1, EIF5, CARHSP1, UBE2A, TBC1D15, MYBL1, MYL12B, OAZ1, LXN,
SLC24A3, CREB3L1, NEK7, F3, ANG, UBE2B, MAGEA6, SGK1, TFPI, ADIRF, MSRB1, MGP, SERPINA3, IGFBP5, TNS1, ANXA1, IER2, SFRP1, MT1G, AK5, GABRP, CDK14, PFKP, SLC2A10, UCHL1,
HSPA1A, TNFRSF11B, SERPINE1, IRS2, UAP1, MICAL2, YPEL5, BNIP3L, CEACAM5, CCDC28A, PLPP3, TMSB15A, ANXA5, LMCD1, SPINK1, CBX7, NDC80, GPRC5A, POLE2, CUL4B, CITED2, ITGA5, PLSCR4, IFT25, MSMO1,
PFKFB3, FGG, HSPB1, HSPA2, ADRB2, TRIOBP, CHIC2, MT1HL1, LDB2, NUDT11, TAGLN, CSRP1, SCD, NDRG1, FN1, CD59, CYB5A, GSTA1, CD55, KDM5A, HSBP1, FXYD3, DNAJB4, ZEB1, CD99,
DYNLL1, CCK, ID4, PNRC1, COL6A3, AURKB, LBH, NKX3-1, SORBS3, TXNIP, HSPA8, PLOD2, CLDN10, SERPINB6, SFXN3, PAPSS2, CRISP3, GCHFR, ORAI3, TUBA1A, POLD4, CLIC3, YPEL1, GCC2, ID3,
DNAJB1, BIK, CENPU, ALDH1A3, KLHDC2, SRGN, MMP1, SMURF2, GABARAPL2, APOBEC3B, TM4SF1, CRYBG1, TAGLN2, NFIL3, SAP30, GTPBP1, NBR1, E2F2, RNF13, ID1, CDKN1B, TRIM68, FKBP1B, TSC22D3, MXI1,
ZBTB16, MAGEA3, RHOB, RPA3, ACTG2, P4HA1, AZGP1, WEE1, FOXO4, MT1E, TSPAN8, MBNL2, KDM3A, ALCAM, ADM, WDTC1, AMIGO2, GABARAPL1, MT2A, AQP3, FAXDC2, KDELR3, S100P, CCNG2, NRGN,
RGS4, C4BPA, MUC5AC, TNFSF10, ISG20, MARCO, SCGB1A1, MAT2B, SLC38A1, UGP2, HECA, AQP1, EIF4EBP1, TSC22D1, VNN1, GPR137B, IFT27, GLRX, GADD45B, CEACAM6, TGIF1, CYTH1, DPYSL2, BAG3, DEK,
C7, LPIN2, FDFT1, HERPUD1, TUBB2A, CRYM, SLC38A2, WASHC3, OPN3, MSMB, CD9, LMOD1, MT1F, DUSP1, RGS2, TGM2, MT1X, CNN1, CDKN1C, IGFBP1, AGR2, INHBA, HOPX, WNT5A, RIN2,
MYH11, SLC1A1, GRK5, INSIG1, CSGALNACT1, SH3BGRL, IRF2, KLF2, HES1, FAM114A1, CHMP6, EFEMP1, MT1M, ARHGEF2, KRT15, HBP1, GSTO1, ID2, HSPA6, BTG1, EAPP, MYC, ENO2

Gene set: AT-9283
